Organism: Homo sapiens
Source: Enrichr library LINCS L1000 Chem Pert Consensus Sigs
Set type: genes differentially expressed after treatment with a drug or compound
Resource: https://maayanlab.cloud/sigcom-lincs/#/Download

Up-regulated or higher (245):
ACAT2, ACSM3, ADGRG6, ADORA2B, AFP, AGR2, AGRN, AHNAK2, AHR, ALOX5AP, AMIGO2, APOB, AQP4, ARHGDIB, ARL4C, ARL5A, ASNS, BMI1, BMP4, BTG3, C2CD5, C3, C4BPA, CACNA2D2, CANT1,
CASP1, CCDC88A, CCND2, CCR7, CD53, CD9, CDCA3, CHD1L, CHEK2, CIT, CLDND1, CLU, CNN3, CNPY3, CNTNAP2, COL4A5, COL6A3, COMMD3, COPS7A, CST3, CUL2, CX3CR1, CXCL14, CYP4B1, DDIT3,
DDX47, DFFA, DHRS2, DKK1, DLK1, DMBT1, DST, ENC1, ENO2, EPB41L2, ETV1, FAM3C, FASTKD5, FBP1, FCGR2B, FGG, FOLR1, GATA3, GCH1, GINS1, GJA1, GK, GLDC, GLO1, GNLY,
GPR37, GTPBP4, GZMB, HAL, HAMP, HNRNPA3, HOPX, HOXB6, HOXD1, HSPA14, HSPA4L, HSPA8, IDI1, IFI27, IFI44, IFI44L, IFI6, IFIT2, IKZF1, ISG15, ITM2C, JMJD6, KANSL2, KAZN, KCNS3,
KIF18B, KIF1A, KIF5B, KRT19, KRT7, LAIR2, LAMP5, LAPTM4B, LDOC1, LGALS1, LGMN, LGR5, LILRA4, LITAF, LPAR1, LPAR6, MAGEB2, MAGED1, MAL, MAPRE1, MAVS, MBOAT7, MEIS2, MFAP3L, MICAL2,
MICB, MKNK1, MMP11, MOBP, MOG, MS4A3, MT1E, MTPAP, MYLIP, NCALD, NCAPD2, NECAP1, NLRP2, NNMT, NOL11, NOP2, NRIP3, NRXN3, NTS, NXN, OAS2, OSBPL3, P3H2, PBX1, PDGFC,
PDGFRA, PEG10, PEG3, PFN2, PGK1, PHACTR1, PIGC, PIK3CD, PKM, PLAC8, PLEKHB1, PLEKHB2, PLK1, PLLP, PLS3, PLXNA1, PNMA2, PNO1, POLG2, PRAME, PRP4K, PTX3, PUDP, PVALB, QKI,
RAB3B, RAPGEF5, RCAN2, RGS16, RIMBP2, RIN2, RNASE1, RNASET2, RORA, RPN2, RRAS2, RRP8, RUVBL1, SAMSN1, SCGB2A2, SERPINA1, SERPINB9, SERPINH1, SERPINI1, SFTPA2, SFTPB, SFTPC, SFTPD, SKP1, SLAMF7,
SLC2A3, SLC34A2, SMAD7, SMC1A, SMYD3, SNX10, SRGN, SST, STAM, STXBP1, SUB1, SYNGR3, TACSTD2, TARDBP, TDRD12, TFB2M, TFPI, TGFBR3, TMEM14A, TNS3, TOMM20, TRIM37, TSPYL4, TXLNA, UBQLN2,
UGCG, UTP18, VAMP1, VAMP3, VAMP8, VRK3, VSNL1, WASHC4, WASHC5, XAF1, XBP1, YME1L1, ZDHHC11, ZNF134, ZNF211, ZNF22, ZNF239, ZNF512B, ZNF551, ZNF586

Down-regulated or lower (248):
ACKR1 ACTC1 ADAM15 ADGRG2 ADGRL4 AEBP1 AK4 ALDH1A3 ANK2 ANP32B ANXA3 ANXA5 APCS APOBEC3A APOD APOLD1 ASPH ASS1 ATP5MG ATP6V0E1 AZGP1 B4GALT6 BAD BHMT2 BID
BMP2 BSG BSPRY BTG1 C5AR1 CALB1 CCL20 CD79B CEACAM1 CEACAM5 CEACAM7 CERK CFHR2 CHEK1 CHN2 CHPT1 CLDN15 CLDN8 CLIP3 COLGALT1 COMP COTL1 COX7A1 CPT1A CRYAB
CSGALNACT1 CSTA CTBP2 CTSF CTSZ CTTN CXCL12 CXCL3 CYB561 CYP1B1 CYTL1 DCTN4 DDR2 DDX3Y DPT DPYSL3 DSP DUSP1 DUSP2 E2F2 ECHS1 EGR1 EIF1AY ENTPD5 EPHB2
ESD ETFB F12 FABP4 FABP5 FADS3 FGFBP1 FHL1 FHL2 FOSB FXYD1 G0S2 GABRP GALNT7 GC GGH GHR GLB1L2 GLI2 GLS GOLM1 GPNMB GSN GSTM3 GSTP1
HACD2 HACD3 HAPLN1 HDGFL3 HLA-B HLA-F HLTF HMG20B HMGCS2 HMOX1 IDH1 IFT57 IGFBP5 IGFBP6 IL17RB IL6 INHBA INHBB INSIG1 INSR ISG20 ITGA5 ITGA7 ITGBL1 ITIH5
KDM5D KIAA0753 KLF4 KLF5 KMT5B KRT14 LAMB3 LBP LCN2 LGALS4 LY75 MAOA MAP7 MBD2 MBOAT2 MFSD12 MGAT4B MGLL MGP MIA MME MPDU1 MPRIP MXI1 MYB
MYH11 NCK1 NDUFS8 NES NMU NOVA1 NPDC1 NR4A1 NR4A2 NUDT9 NUPR1 OLFM4 PALLD PAPSS2 PCCA PCOLCE2 PCSK5 PDCD4 PDE9A PDZK1IP1 PDZRN3 PI3 PID1 PIP PLAT
PLIN1 PLPP3 PLVAP PMEPA1 POLR2F PPP1R1A PPP2R5E PRELID3B PRKAR2B PRMT2 PRR7 PTGS2 PTPRD R3HDM4 RAP2A RCN1 REEP1 REXO2 RGS10 RHCG RHOBTB3 RIDA RPL26L1 RPS4Y1 RREB1
S100A6 SATB2 SC5D SDC2 SERPINA3 SERPINE2 SFRP1 SIRPA SLC16A1 SLC25A28 SLC26A2 SLC4A4 SLC6A15 SORBS1 SORBS2 SORBS3 SORD SPINK2 SPRR1A SPRR1B SPRR2B SPRR3 SPTAN1 SRPX STK10
STK38 TGFBI TLK2 TMED3 TMEM47 TMPRSS2 TNFAIP6 TNIP1 TNS1 TRAF5 TST TUT7 UBR5 UCHL3 USP9Y VTI1B XPNPEP1 XPO7 XYLT1 ZCCHC24 ZDHHC6 ZMYM2 ZNHIT1

Gene set: Ramifenazone
